# Thiabendazole-10 mg/kg in Corn Oil-Rat-Liver-0.25d

Organism: Rattus norvegicus
Source: Enrichr library DrugMatrix
Set type: genes differentially expressed in rat or human cells and tissues after a compound
Resource: https://ntp.niehs.nih.gov/drugmatrix/

Up-regulated or higher (311):
Cyp2a2, Hmgcr, Haao, Ctsc, Mgst1, Pfdn1, Rack1, Txndc15, Uso1, Ndufb8, Isca1, Gtf2b, Fgf9, Hadhb, Qprt, Cops9, Atp5mc2, Mcee, Mrpl9, Ttn, Eif2s1, Slc2a2, Ctsl, Slc22a18, Scarb1,
SULT1C1, Atp1b1, Ahcy, Hsd17b2, RGD1565889, Acsm2, Ephx2, Ppa1, Dram2, Npm1, Clns1a, Fam98a, Tcp1, Npc2, Spcs3, Crem, Zfp260, Tmem256, Serpina11, Cyp3a18, Rpl32, Zfp354a, Cyp1a1, Naxe, Phb2,
Psma6, Smco4, Pgam1, Ca3, Prdx2, Clybl, Tbca, Babam2, Mbl1, Cmbl, Mrpl16, Ftcd, Camk1, Rheb, Prps1, Actl6a, Dmac1, Nedd8, C4bpb, Mat2b, Hacl1, Unc50, Psma5, Parl, Ube2b,
Uox, Psme4, St3gal6, Tmed2, Eif5, Samm50, Jagn1, Wdr12, Serpind1, Pnpt1, Ostf1, Cmc1, Lrp11, Kgd4, Pdia4, Tmem14c, Apoe, Tyrobp, Sec11c, Pnp, Stag1, Baat, C9, Ces1c, Calm2,
Pah, Ammecr1l, Rab17, Rbm8a, Vps29, Hspa8, Hpn, Cd302, Ldha, Adtrp, Selenop, Cpq, Dnase1l3, Rps19, Mrpl28, Dnajc15, Urah, Mtarc2, Yrdc, Serpina10, Cp, Apoc1, Pnrc2, Selenof, Tram1,
Sptbn1, Fcna, Akr1c14, Jtb, Smim7, Csad, Rpl23, Hspb8, Osbpl9, Mat1a, Rnf139, Urod, Col18a1, Clk4, Smad5, Orm1, Kdelr2, Ctss, C4bpa, Tceal9, Usp3, Enpp2, Atp6ap2, Itm2c, Rpl10a,
Rab11a, Bsg, Lmbrd1, Prdx4, Cyp2e1, Ugt2b15, Gstt3, C1qa, Tsku, Adh1c, Bzw1, Canx, Numb, Rpl12, Pitpnb, Plekhf1, Fmo5, Hrg, Polr2g, Cyp1a2, Pop5, Mrpl17, Atp5mc3, Slc22a7, Cd14,
Tmem50a, Il1rap, Psmb3, Cbfb, Macroh2a1, Kmt2b, Bola1, Psmb7, Acads, Use1, Acad8, Ppif, Ap2m1, Spp2, Ntmt1, Cmpk1, Abcb6, Ibsp, Sult1e1, Cox7a2l, Psme1, Sephs2, Timcc, Ung, Pawr,
Tspan12, Acadm, Itpa, Dpyd, Nek7, Grpel1, Vps25, Sar1b, Ca5a, Hnrnpm, Mgat4b, Slc27a2, Rps6, LOC679725, Cyp2c22, Cops4, Timm13, Cdo1, Atp5po, Tmed7, Ndufb11, Polg2, Psmg1, Chrac1, Prodh2,
Nit2, Cpb2, Papss2, Pbld1, Mrpl15, Slc25a33, Glyatl2, Serpina3c, Herpud1, Hsd17b6, Tmem223, Degs1, Ccdc126, RGD1564906, Aif1, P4hb, Pgrmc1, Kansl1l, Sec11a, Akr1d1, Tmed10, Fam149b1, Slc10a1, Hprt1, Cyb5a,
Ppp1cb, Plrg1, Ube2l6, Txnip, Ivns1abp, C18h18orf32, Hp, Msmo1, Dpys, Pkdcc, Acsl4, Sparc, Htra1, Selenow, Acaa1b, Apoa2, RGD1561181, Stt3b, Klkb1, Pmpca, Tmem97, Nae1, Selenbp1, Slc37a4, Khk,
Cyp2c11, Rps15, Tmt1a, Maob, Hspe1, Fmo1, Bri3, Nr1i2, Rbp1, Sdf2l1, Slco2b1, Golga7, Nupr1, Snrnp25, Cog2, Tbce, Cd63, Bet1, Btf3, Aspg, Cox14, Dhrs1, C1h11orf58, Ppp1cc, Tnfrsf9,
Psmb10, Ndufa5, Emc10, F5, Atp5pb, Fbxw5, Arap1, Ttc19, Gck, Clec4f, Cbr4

Down-regulated or lower (289):
Aadat, Acaa2, Acadl, Acat1, Acox2, Acsl1, Acss2, Acta2, Adhfe1, Adi1, Adora3, Adra1b, Agt, Ak3, Akap4, Akr1a1, Alb, Aldh3a2, Aldh6a1, Amfr, Anapc5, Ang, Aox1, Apoa5, Arf4,
As3mt, Asgr1, Tat, Atp5f1a, Atp5f1c, Atp5f1d, Atp5mc1, Atp6v0b, Atp6v1f, Avpr1a, Azgp1, Bach1, Banf1, Bcas2, Bckdhb, C1s, C2, C3, Cavin3, Cbs, Ccdc167, Ccl6, Ccs, Cd3d, Cd74,
Cdh1, Cept1, Cfi, Cfl1, Chpt1, Churc1, Cideb, Clpx, Clta, Clu, Comt, Copb2, Cstb, Cth, Cxcl12, Cxxc5, Cycs, Cyp2c6, Cyp3a23-3a1, Cyp4f6, Cyp51, Ddc, Decr1, Depp1, Dgat2,
Ebpl, Echs1, Eci3, Eef2, Ei24, Emc3, Enpp3, Ephx1, Esd, Etfb, Ethe1, F10, Fabp1, Fabp7, Fads2, Fah, Fbp1, Fbxo9, Fetub, Fgb, Fgfr2, Fth1, G0s2, G6pc1, Gabarap,
Gamt, Gbe1, Gc, Gcgr, Gch1, Gchfr, Gckr, Gk, Gls2, Glul, Gne, Gnmt, Grhpr, Gspt1, Gsr, Gsta2, Hadh, Hal, Hhex, Hmga2, Hmgcs1, Hmgn1, Hsd17b10, HSD3B, Hspa5,
Icam1, Id2, Isca2, Itih3, Itih4, Ivd, Kank1, Kcna2, Kmo, Lamp2, Lamtor2, Lcat, Ldhal1, Lgals8, Lhfpl3, Lhpp, Lipc, Lman1, LOC120101643, LOC120102456, Lyplal1, Man1a1, Manf, Map2k5, Masp2,
Mdh2, Mif, Mpc1, Mrpl41, Mrpl43, Mrps30, Mrps35, Mrps5, Mtarc1, Mxd4, Ncln, Ndfip1, Ndufa3, Ndufb10, Ndufb5, Ndufb7, Ndufs2, Ndufs7, Ndufv2, Nfe2l2, Nfib, Ninj1, Nipsnap3a, Nit1, Nme2,
Nr1h3, Nrep, Nudt4, Oaf, Os9, Osgin1, Otc, Pabir1, Pacc1, Park7, Pcbp1, Pck1, Pdia3, Pecr, Pemt, Perp, Pex13, Pigr, Pklr, Plau, Plbd2, Pnrc1, Pc, Pon1, Pon2,
Ppp1r3c, Ppp2cb, Prelid1, Prkd3, Proc, Prph, Psme2, Pts, Pxmp2, Rab5if, Rad23b, Ran, Rarres2, Rbbp7, Rcl1, Retsat, Rfc1, Rida, Rnase4, Rnasek, Rnf130, Rpl18, Rpl29, Rpl39, Rpl6,
Rps11, Rps17, Rps20, Rps3a, Rps8, Rpsa, Rrbp1, Rrp7a, Scp2, Sdf4, Sdhb, Secisbp2l, Serpina3n, Sert1, Shfl, Sigmar1, Slc25a25, Slc25a30, Slpi, Smim14, Snrpb, Snw1, Snx3, Sod1, Son,
Ssr3, Stac3, Stard10, Sult1a1, Swi5, Tacr1, Thtpa, Timm8a1, Tln2, Tm4sf4, Tm9sf1, Tmbim6, Tmem150a, Tmem176a, Tmem183a, Tmem205, Tprg1l, Tpt1, Tsc22d1, Tspan31, Tubb4b, Txn1, Ubl3, Ubqln1, Ugp2,
UGT1A6, Upb1, Uqcrh, Vdac3, Vegfa, Vmp1, Vps51, Vtn, Wbp1l, Wbp2, Wdr83os, Wsb2, Zfp36, Zfp36l1
